Gene set: IFT22
Species: Homo sapiens
Database: Harmonizome dataset CM4AI KOLF21J CRISPRi Gene Perturbation Atlas
Description: intraflagellar transport 22 (NCBI Entrez Gene Database, 64792)
Set type: gene perturbation
Association: gene-gene perturbation associations by differential expression of gene A following perturbation of gene B
Measurement: gene expression by RNA-seq

Increased expression (215):
TEX12, ETV2, LOXL4, RAG1, MS4A13, POTEF, TNMD, TNS4, APOL1, TRIM73, SMCO3, ENTPD8, WNK4, PIGZ, LRRC8E, TMEM132C, MEIS2, PCDHB1, C20orf204, ADAP1, PIWIL3, SLA, STPG3, GPR52, UCP1,
BTC, LRRC56, TRIM10, GJB3, RAX, CCL5, FBXL8, SLC22A16, ADTRP, RASSF10, TM4SF4, OLFM4, ERAP2, PRR29, CYP7A1, OIT3, HMX1, C21orf140, RRAD, CX3CR1, F2, KCNE3, UBA7, TDRD6, FAM221B,
UNC45B, SPINT3, NEUROG3, TAS2R1, CIMIP7, FRG2C, SLC25A2, DOK2, TSPAN1, UGT2A1, SOAT2, GDF7, LRRC72, OTOF, SELE, TLE7, FAM240A, DEFB109B, SMIM45, SPAAR, MEIOSIN, ACOD1, CCN3, CCDC9B, LRRC71,
OR10AG1, SPATA31G1, TRIM60, PCDHB12, DMP1, SPDYE9, RHOXF2B, CEMP1, ASB15, EDAR, HAPLN2, GZMA, FMR1NB, SAMD15, PTCHD3, CDK5R2, C1QL4, PRRT4, APOBEC4, RNF113B, SLC6A4, SLC36A2, CTAGE4, CPSF4L, PF4,
CYP1A1, C2orf66, LAIR1, GLT1D1, FIBIN, CXCR6, TNF, WFDC9, GP1BB, VAX2, TFAP2A, FNDC8, CCL27, CNTF, CLDN34, NUPR1, ALOXE3, KCNV1, ZC3H12D, C7orf33, GFRAL, LY6G6D, LDLRAD1, PLA2G2C, MEPE,
CALR3, HK3, IL40, SIAH3, UNCX, EPGN, LY6G6C, ASTL, CHRNA6, LRRC15, RORC, CARNS1, NLRP3, PSMA8, ZNF648, FOXG1, GCSAML, GREM1, NFE2, TTC36, A1CF, CD80, LY6G5C, LCP2, GPD1,
AREG, ECM1, MNX1, ANKRD33, CD226, FAM81B, NPC1L1, HLA-DOB, NAT2, KDM5A, GRHL3, ZNF20, ASXL3, TPCN2, FLYWCH2, BNC1, ALDH2, RGS17, TUBGCP3, TRIP12, SEL1L2, GIPR, SLC31A2, FAM229A, NME5,
CHRNB3, BEAN1, MYH15, EIF3CL, FAM81A, LRRC34, OSBP, IGF2BP2, PCSK9, PON3, CCL2, CIBAR1, VPS4B, TRIM66, TMX4, ITPK1, IZUMO1, CD300A, ZSCAN25, EMILIN1, LYPD5, CEACAM1, BET1L, HAPLN1, NEK3,
MCMBP, RBM5, PCDHB2, SEC22B, JSRP1, SLC33A1, ZNF557, ZNF844, ZNF701, COL4A1, QRICH2, MAPK3, RHOA, ZUP1, KIF5A

Decreased expression (100):
- SLC47A1 (solute carrier family 47 member 1)
- CDH15 (cadherin 15)
- RASD1 (ras related dexamethasone induced 1)
- TRIL (TLR4 interactor with leucine rich repeats)
- SPTBN5 (spectrin beta, non-erythrocytic 5)
- HCRTR1 (hypocretin receptor 1)
- SPINK6 (serine peptidase inhibitor Kazal type 6)
- CYP27B1 (cytochrome P450 family 27 subfamily B member 1)
- SLC5A9 (solute carrier family 5 member 9)
- PDILT (protein disulfide isomerase like, testis expressed)
- TNNI1 (troponin I1, slow skeletal type)
- SSTR1 (somatostatin receptor 1)
- UNC13C (unc-13 homolog C)
- KCNJ9 (potassium inwardly rectifying channel subfamily J member 9)
- DUOXA1 (dual oxidase maturation factor 1)
- PTPN7 (protein tyrosine phosphatase non-receptor type 7)
- FAM86B2 (family with sequence similarity 86 member B2)
- GHRH (growth hormone releasing hormone)
- ARSD (arylsulfatase D)
- BRINP3 (BMP/retinoic acid inducible neural specific 3)
- USH1C (USH1 protein network component harmonin)
- SLC6A12 (solute carrier family 6 member 12)
- ZCCHC12 (zinc finger CCHC-type containing 12)
- GPRASP3 (G protein-coupled receptor associated sorting protein family member 3)
- OR52E5 (olfactory receptor family 52 subfamily E member 5)
- CCND2 (cyclin D2)
- RUNX3 (RUNX family transcription factor 3)
- FAM178B (family with sequence similarity 178 member B)
- AKR7A3 (aldo-keto reductase family 7 member A3)
- IL31RA (interleukin 31 receptor A)
- CMKLR1 (chemerin chemokine-like receptor 1)
- CDK20 (cyclin dependent kinase 20)
- HCK (HCK proto-oncogene, Src family tyrosine kinase)
- TMIE (transmembrane inner ear)
- COX6A2 (cytochrome c oxidase subunit 6A2)
- CCDC27 (coiled-coil domain containing 27)
- TRIM62 (tripartite motif containing 62)
- VPS50 (VPS50 subunit of EARP/GARPII complex)
- B3GNT4 (UDP-GlcNAc:betaGal beta-1,3-N-acetylglucosaminyltransferase 4)
- PKP3 (plakophilin 3)
- DNAJC19 (DnaJ heat shock protein family (Hsp40) member C19)
- ZBTB18 (zinc finger and BTB domain containing 18)
- SLC35F2 (solute carrier family 35 member F2)
- USP32 (ubiquitin specific peptidase 32)
- UBC (ubiquitin C)
- CRIPTO (cripto, EGF-CFC family member)
- ITGB5 (integrin subunit beta 5)
- MEGF10 (multiple EGF like domains 10)
- MGST2 (microsomal glutathione S-transferase 2)
- ANAPC2 (anaphase promoting complex subunit 2)
- TMEM14B (transmembrane protein 14B)
- TGFBI (transforming growth factor beta induced)
- OSCAR (osteoclast associated Ig-like receptor)
- BET1 (Bet1 golgi vesicular membrane trafficking protein)
- IFT22 (intraflagellar transport 22)
- SSBP3 (single stranded DNA binding protein 3)
- NAGA (alpha-N-acetylgalactosaminidase)
- TEX9 (testis expressed 9)
- GLRA2 (glycine receptor alpha 2)
- STAP2 (signal transducing adaptor family member 2)
- ZSCAN30 (zinc finger and SCAN domain containing 30)
- MTSS1 (MTSS I-BAR domain containing 1)
- ADA2 (adenosine deaminase 2)
- CCDC174 (coiled-coil domain containing 174)
- KCNK13 (potassium two pore domain channel subfamily K member 13)
- ASB6 (ankyrin repeat and SOCS box containing 6)
- PPAN (peter pan homolog)
- NDUFA8 (NADH:ubiquinone oxidoreductase subunit A8)
- NCS1 (neuronal calcium sensor 1)
- HDHD2 (haloacid dehalogenase like hydrolase domain containing 2)
- G3BP1 (G3BP stress granule assembly factor 1)
- SLC7A14 (solute carrier family 7 member 14)
- MAT1A (methionine adenosyltransferase 1A)
- ZGRF1 (zinc finger GRF-type containing 1)
- MPZL2 (myelin protein zero like 2)
- DENND6B (DENN domain containing 6B)
- PHACTR1 (phosphatase and actin regulator 1)
- ZNF285 (zinc finger protein 285)
- GABRB1 (gamma-aminobutyric acid type A receptor subunit beta1)
- CFAP52 (cilia and flagella associated protein 52)
- ATXN7 (ataxin 7)
- PPP1R16A (protein phosphatase 1 regulatory subunit 16A)
- TMEM214 (transmembrane protein 214)
- CLDND1 (claudin domain containing 1)
- PEX19 (peroxisomal biogenesis factor 19)
- CCT5 (chaperonin containing TCP1 subunit 5)
- TPP2 (tripeptidyl peptidase 2)
- RPA1 (replication protein A1)
- DNAJB1 (DnaJ heat shock protein family (Hsp40) member B1)
- UBA6 (ubiquitin like modifier activating enzyme 6)
- VBP1 (VHL binding protein 1)
- MT2A (metallothionein 2A)
- GRAMD1A (GRAM domain containing 1A)
- TAFA4 (TAFA chemokine like family member 4)
- CXXC1 (CXXC finger protein 1)
- ZNF280B (zinc finger protein 280B)
- OSBPL7 (oxysterol binding protein like 7)
- CNKSR2 (connector enhancer of kinase suppressor of Ras 2)
- DKC1 (dyskerin pseudouridine synthase 1)
- SPATA16 (spermatogenesis associated 16)
